Organism: Mus musculus
Source: Enrichr library RNAseq Automatic GEO Signatures Mouse
Set type: genes differentially expressed between conditions of a GEO RNA-seq study

Up-regulated or higher (250):
Rpa2, Gm8152, Phpt1, Rps14, Rpl21, Npc1l1, Banf1, Bri3, Ppp1r14b, Rpl31-ps9, Gnrh1, Pold2, Mettl23, Tal2, Myh7b, Atp4a, Mt2, Gm13167, Dctpp1, Pmvk, Ppih, Mycbpap, Pigt, Dph5, Rps24,
Ndufs6, Spem1, Alpk1, Ntaq1, Gm13868, Tmem86b, Pcgf2, Gm20708, Chchd10, Mt1, Rpl28, Tead4, A830031A19Rik, Arl2, Mrpl54, E2f1, Phf5a, Mrpl42, Emd, Hba-x, Rpl31-ps6, Clk3, Gm43517, Plaat3, Pdlim1,
Rpsa, Snrpg, Ggact, Arln, Fibp, Bok, Ncmap, GM15440, Ca6, Trnau1ap, Bik, U2af1, Ddit3, Pkmyt1, Rpl39, Mthfd2, Rps29, Gnmt, Slc3a1, Rps15, Pam16, Rps11, Fkbp3, Gm10182, Ndufa5,
Plac9, Mob3b, Masp1, Fam72a, Sapcd1, Itpa, Tmem236, Vmn2r18, S1pr3, Rps21, Rpl36al, Rpl36a, Mcrs1, Atf4, Cln6, Lag3, Adgrf4, Rpl30, Lrrc19, Larp7-ps, Sec61g, Ift43, Sytl1, Csn1s2b, Polr2g, Pdzph1,
Tifa, Tuba1b, Fdps, Smdt1, Chchd1, Hipk4, Gm8805, RP24-323I19.1, Fbxo36, Pfdn6, Park7, Rps27a, Edem2, Clybl, Otx2, Mrpl33, Exosc7, Gm11517, Rps16, Gm12571, Amhr2, Ddx39a, Fbl, Fcf1, Snrnp35,
Bche, Vmn1r32, Cpt1b, Ugt8a, Eif6, Nhp2, Tmed1, Insl5, Gm9246, Cisd3, Tsen15, Gmnn, Rpl41, Asns, Atf5, Gm10290, Rpl38, Cd63, Trmt112, Lat2, Prdx3, Gm5069, Iah1, Morn3, Trappc1,
Nr4a1, Blnk, Cnpy2, Gm10086, Rpl22l1, Gm2445, Rps28, Fau, Cd59a, Grhpr, Mttp, Tent5b, Ndufa12, Slc11a1, Rpl11, Misp, Aprt, Mrps33, Nit2, Psmg4, Hap1, Fos, Mettl22, Eif1, Psmb7,
Anapc13, Rps27, Cdt1, Rpl19, Polr2j, Rplp0, Kdelr3, Lamtor3l, Gm10654, Gm21992, St3gal6, Gm12470, Spata1, Tbrg4, 2310011J03Rik, Txn1, Mpdu1, Gm9003, Gm3508, Ldoc1, Bpifc, Pdcd5-ps, Usp53, Chac1, Naca,
Pgk1-rs7, C1qbp, Cntf, Samd1, Sil1, Spdya, Cd1d2, Rps19, Atp5me, Itgb1bp2, Gm7899, Rps20, Prmt8, Mbd2, Rps18-ps5, Sec61b, Gm5177, Gm37009, Malsu1, Hbb-y, Mmadhc, Rgs2, Aarsd1, Ptges3, Gm10247,
Gstm5, Mrpl28, Rpl3, Ccne1, Ppic, Pcna, Lsm7, Necab2, Cdc34, Gm43064, Actb-ps1, 2410024N13Rik, Zfyve19, Commd1, Zgrf1, Maff, Slc27a5, Bax, Rps23, Rpl27, Nsmce2, Tcf19, Fancl, Cnih1

Down-regulated or lower (250):
Camk2d, Rgs9, Fbxl20, Dab2ip, Vmn2r29, Gm14399, Atxn7l1, Herc3, Cacna1c, Eif4a-ps4, Nxph3, Cntnap4, Tle4, Nav1, Grik3, Rps3a1, Zdhhc22, Kif21b, Hs3st4, Synpo2, Nfe2l3, Cacna1e, Lrrtm3, Macf1, Nin,
Olfm4, Sorl1, Disc1, Rpl34, Fads6, Hivep3, Vmn2r87, Ptprm, Dop1a, Reep3, Sez6l, Castor2, Ralgapa2, Kmt2c, Aldh6a1, Medag, Slc30a7, Lrch1, Ano4, Zfyve1, Spen, Fat3, Atm, Kif13b, Myo5c,
Gm17205, Abcd3, Dst, Cplane1, Ascc3, Epha3, Igfbp3, Nipal3, Adnp, Exoc4, Hook3, Deptor, Mgll, Pdzd2, Xylt1, Celsr3, Sorbs1, Lipg, Ankrd55, Slc16a11, Inpp5b, Zfp125, Gm2367, GM20671, Cald1,
Ralgps1, Catspere2, Arhgap29, Mtx3, Dock7, Gk, Lima1, GM28038, Itsn2, Gm3883, Crbn, Dlg5, Bcl6, Spag9, Ric1, Myof, Tmem267, Vps41, Tspyl3, Pcdhga12, Cacna1g, Cpeb4, Aak1, Kalrn, Robo1,
Tpm3, Spata31f1b, Med13l, Xpr1, Spata31f1a, Plekhm3, Adgrl2, Pgm1, Grip1, Foxk1, Klhl3, Tcf20, Copa, Gm17906, Socs7, Pet117, St3gal1, Igsf6, Lrp1, Arhgef28, Fbln2, Sprn, Gm14048, Enpp2, Atrx,
Gm8203, Hivep2, Nbas, Lyst, CR974586.6, Lpin1, Ahi1, Rnf112, Gm10171, Kcnc3, Ptk6, Itsn1, Lrrc7, Gpr83, Herc2, Zfp882, Gm10645, Spock1, B3gat2, Tpm3-rs7, Drd1, Mtcl2, Tmod3, Gm11870, Hopx,
Tnrc6c, Lgi1, Fat4, Shisa6, Zfp813-ps, Tasor, Chd3, Herc1, Lrch3, Ptprz1, Snap25, Plekha1, Gm10118, Elfn2, Pcdh15, Lhx6, Dpp8, Dapp1, Rmc1, Gm9996, Taf1, Erbb4, Smoc2, Scube3, Glp2r,
Pisd-ps1, Iqgap1, Zbtb37, Kansl1l, Tbc1d32, Kmt2e, Zfp442, E030037K01Rik, Pcdhgb2, Srgap3, Abhd3, Slit1, Pcdhgc5, Nxph2, Cdkl2, Cep85l, Dzip1, Rab30, Slit3, Tmtc1, Gm5388, Gm527, Rnf182, Gm14584, Arsb,
Sox10, Invs, Hectd4, Gm18609, Cisd2, Adamts4, Ank3, Map4k4, Gpr26, Gm28036, Tmcc3, Mc4r, Gm13301, Slc1a3, Akap9, Sntb2, Spata31f1d, Sec24d, Tshz3, Rph3a, Slc8a3, Sbf2, 4933427D14Rik, Slc4a10, Nbeal2,
Gm13239, Gm4750, Slc17a7, Ark2c, Mtcl3, Slc39a14, Pafah2, Ust, Mcub, Pkd1, Msh4, Ikzf4, Brinp2, Dact1, Gm14429, Dscaml1, Cxcl14, Dsp, Iyd, Galnt14, Spg11, Aox4, Cert1, Flnb, Nos1

Gene list: Axonogenesis Coordinated Splicing Ptbp2 GSE124554 1
Study: GSE124554
